sulfacetamide-1859
Homo sapiens, Harmonizome dataset CMAP Signatures of Differentially Expressed Genes for Small Molecules

Set type: small molecule perturbation
Association: gene-small molecule associations by differential expression of gene following small molecule perturbation
Measurement: gene expression by microarray

Increased expression (99):
NDE1, CHRNA9, TBXA2R, TCN1, HIPK2, CHRNA10, FCF1, ARHGEF12, REST, WDR59, CREBZF, PCCA, NCKIPSD, MAP4, SUGP1, HOXD1, MIIP, SNAI1, ZNF202, ID3, BCKDHB, CPTP, HNRNPM, FOSL2, BBOF1,
CTNS, MED14, RASA3, IQSEC2, KMT2A, ABHD6, LMNB1, NOS1, GTF2F1, STX16, CFDP1, CNOT4, DNAJA4, CFLAR, CHKA, DDN, RPA4, STAR, HEMK2, ASAP1-IT1, RNFT1, MGAT2, TGFBRAP1, FAM149B1, RBKS,
TLE1, CXCR3, TBCD, LSM4, TSC22D4, PFKFB4, IDH3G, SOX12, CXCL2, PPM1A, KAT6B, ERN2, TAF15, MAGED2, NOL3, COL6A1, BAZ1B, PPP2R1B, TMCC1, CASK, SDS, RASSF1, RAB11FIP3, PPP1R10, MLLT3,
IGFBP5, ACACB, SYNGR1, SLC2A9, ERG, EPHA4, PADI1, TUBD1, ALAD, SYNJ1, CSF2RA, NPM3, EXD3, COA7, PHACTR1, WAS, TTLL5, GAS6, INPP5K, XKR8, KCNAB2, PDP1, KLHL36, ZFTRAF1

Decreased expression (100):
AAAS, ABHD18, ABHD4, ACTR8, ARMC6, BATF, BCL2L2, C11orf68, C1orf35, C3, CAPN15, CDC37L1, CENPT, CIAO3, CIDEC, DENND1B, DHRS9, DHX57, DKK2, DNAJC1, ECSIT, ERF, F3, FAM53B, FANCF,
FBXL15, FBXO3, FURIN, GMPPB, GPR63, GPR85, GTF2IRD1, H2BC10, HAL, HPSE, IFT81, KATNBL1, KIAA0319L, LAIR2, LIMA1, LRFN4, LZTR1, MACF1, MAPKBP1, MED9, MINDY1, MRPL2, NCAPH, NHEJ1, NIPSNAP3B,
NLRX1, NSD1, PAFAH1B2, PALS2, PAQR4, PARPBP, PDGFD, PEX12, PIP5K1C, PJA1, PLTP, POLH, PRKX, PRRG4, RETN, RIN1, RNF126P1, RPS6KB2, RTL8C, SLC29A3, SLC2A6, SLC7A7, SNHG20, SOAT1, SOHLH2,
SRD5A3, STAG3L1, STBD1, TASP1, TCTA, TFAP4, TM6SF1, TMEM134, TMEM254, TRAF1, TRIM9, TYW2, ULK1, VSIG4, WT1-AS, ZBED4, ZBTB44, ZNF10, ZNF32, ZNF35, ZNF506, ZNF586, ZNF665, ZNF675, ZNF862
